Gene list: Ring1 KO mouse GSE23033 sample 1763
Species: Mus musculus
Database: Enrichr library Gene Perturbations from GEO
Study: GSE23033
Set type: genes differentially expressed after knockdown, knockout, mutation or overexpression of the named gene
Resource: http://www.ncbi.nlm.nih.gov/geo/

Up-regulated or higher (297):
Ly96, A630010A05Rik, Ms4a8a, Selenok, Zfp521, Ifit2, Nipal3, Prl8a2, Pnma8a, Ear10, Mpzl2, Sycp2, V1ra8, Macroh2a2, Kidins220, Zfp874b, Prss30, Gm4567, Abcc4, Snord115, Vmn1r152, Raet1d, Zfp420, Pcgf3, Gm7334,
Ushbp1, HIST1H2AP, Ocel1, Gm14305, GMCL1L, Or52e19b, R3hcc1l, Ptprg, Fam221b, Krtap4-9, Edn1, Gca, Pop4, Synpr, Dcaf8l, Snord95, Rbm47, Slc37a4, Cpb2, Hamp, Gpat3, Mapre3, Npc1, 5730507C01Rik, Gm10512,
Gm2026, Snord16a, Ankrd26, Rbm12b2, Rab2b, Zfp268, Zfp28, Asb12, Vmn1r142, Ly6k, 4930522L14Rik, Npas3, Xk, Zfp942, Eif1ad6, Actg2, Septin3, Pld5, Fras1, Eif1ad15, Zfp551, Rasl11b, Tuba3b, Lypd9, Ttc6,
Fam3b, 1600017P15Rik, Erlin1, Mm2pr, Mbl2, Gm20831, Dctn4, Urad, Vps26b, Fxyd6, Slc6a13, Nek10, Ttc39d, Dppa4, Cyp2c29, Pudp, Mir592, Zfyve16, Hmgn5, Timm8a1, Hsd3b5, Msantd5f10, Hpcal1, Gm5176, H60b,
Peli2, Thap6, Samd14, Vmn1r157, Cant1, Scd3, Agr3, Ift70b, Pglyrp1, Fcnb, Nck2, Vmn2r42, Wfdc21, 2410018L13Rik, Rab31, Rhox4d, Or10u3, Asphd2, Defb4, Ndufb10, Clec2m, Zfp986, Kctd5, Ercc2, Sntg2,
Mdga2, Zfp27, Dapk2, Tpm4, Magea5, Gm5766, Cox18, Zfp93, Fcf1, Defb48, Enpp2, Tpm2, Mccc1, Zfp1000, Catspere2, Satl1, Ugcg, Pramel27, Gpr180, Cfap20dc, Riiad1, Arl5c, Gm5891, Jrk, Zfp438,
Cldn10, Vmn1r155, Cln6, Pate14, Vmn1r149, Defa38, Ocrl, Ptgs2, Or52e2, Wfdc15a, Kera, Rnaset2a, Csprs, Eif2ak2, Nap1l2, Dock11, Six1, Fndc5, Trim39, Ccng2, Stfa1, Nlrp4e, Gabarapl1, Casq2, H2al1m,
Gm15085, Ppp1r14a, Or14c40, Dus4l, Chrna2, Zhx1, Pnpla1, Zfp979, Ifnl3, Arxes1, Mucl3, Kctd21, Gm10375, Zfp109, Nfkbiz, Rpa3, Slc39a8, Gm4884, Nudt4, Zfp418, Vsx1, 5530400C23Rik, Map1lc3b, Cphx1, Rassf4,
Ddx11, Fra10ac1, Gm8587, Mir680-1, Cypt2, Sh3rf2, Susd4, Tmem53, Ceacam2, Bpifb9a, Defb50, Gnrhr, Tnr, Amer1, Arid5b, Psg20, Caskin1, Tmed4, Hormad2, Letmd1, Aox4, Semp2l2b, Itgb1bp1, Vmn1r143, Gnmt,
Ifna7, Sirpd, H2-T13, Tesl1, Pdia6, Stx11, Pira2, Defa31, Kcnk18, Golph3l, Oxsm, Adam34l, Rsph9, Adamts3, 1700010I14Rik, Speer4f1, Wt1os, Prmt9, Tmem254, Spata31e2, Gm11810, Mgme1, Fam241a, Snord116, Cmpk2,
Olah, Zfp944, Ptpa, Map3k7, Mettl25, Lipo1, Shh, Cobl, Cyp2c67, Psg17, St8sia1, Epha1, Mpp3, Nek3, Cdk2ap1, Vmn1r114, Olfml3, Traf6, Borcs8, Rnf10, Vmn1r187, Pih1d2, Il17b, Ifi30, Rusc2,
Batf3, Vhl, Igkc, Or2ak4, AY761184, Ccbe1, Gdpd3, Ccnb1ip1, Aimp1, Gm16497, Abcc9, Pknox2, Xlr5a, Cacng7, Acer1, Defb15, Ccnf, Irag2, Rock1, BC100530, Tfpi, Defa25

Down-regulated or lower (303):
Crtac1, Uqcc3, AF067063, Pnrc2, Adh1, Fhit, Abhd10, Ulk4, Nubp2, Clu, Far2, Nckap5, Adss1, Sorcs2, Mgarp, Cyp39a1, Defb8, Cast, 1700016H13Rik, Ctsl, Reg2, Clcn6, Enpp5, Cyp7a1, Pde10a,
Cxcr3, Sparc, Tead3, Sdhaf3, Mgst2, Prpf40b, Krt76, Ada, Gja1, Star, Faxc, Cfap58, Zfp998, Atpsckmt, Zfp939, Cyp20a1, Xlr4c, Slc17a8, LOC100045026, Elf3, 6330549D23Rik, Pvr, Mboat2, Hsd3b1, Aldh1a1,
Polr1b, Dsc3, Pramel52-ps, Rbbp9, Lce1c, Ca10, Tmem267, Rilpl2, Osbpl1a, Hacd3, Dcpp2, Sfxn4, Trim30d, H2-K1, Rnaseh1, Thrb, Casp1, Skic8, Stk32a, Adi1, Uba6, Sytl3, Slc44a3, D830030K20Rik, Noxo1,
Chuk, Pole, Pxdn, Ddr1, Tmem150c, Epha7, Gprc5b, Dapl1, Ank3, Pick1, Polr3gl, Mpc1, Pclaf, Pknox1, Akr1cl, Ephb4, Trh, Orai3, Echdc3, Cstdc4, Mogat1, Nme2, Cst8, Acsf2, Gstm2,
Stxbp3-ps, Npy4r, Dcpp1, Alppl2, Syncrip, Dmrtb1, Gm10413, Or5ac24, H2ac7, Gm12070, Tcstv1a, Tnfrsf1a, Rps6ka2, Mblac1, Lgals1, Polh, Idh1, E330020D12Rik, Rbl2, Bfsp1, Cttnbp2, Urb2, Slc10a6, Tafa4, Il22,
Gprasp3, Trpv3, Cnksr3, Zfp81, Efcab12, Zbtb7c, Gm3500, 9430021M05Rik, Il22b, Peds1, Rnf217, Pmch, Gm8159, Nlrp4c, Cdc5l, Slc35e3, Or5t16, Isoc2b, Fabp2, Etnk1, Cpn1, Septin11, Tshz1, Prr18, 1110002L01Rik,
Ppic, Dhtkd1, Zfp94, Parp8, H3c6, Rnf41, Eva1c, Tbl3, Cpe, Draxin, Neurod2, Tdrd6, Taf4b, Prkn, Sfrp4, Daam1, Jpt2, Tmem208, Or1o4, Kif5b, Zfp820, Twnk, AU021092, Cwf19l1, Dusp4,
Gsto2, Ccl28, Uggt2, Gpx1, Il17f, Polr3e, Tmem165, Bltp1, Ube2q2, Lgi1, Mideas, Myo10, Gbp7, Iqcg, Vmn1r246, Hormad1, Rpl9, Or8b9, Got1, Smok3a, Pacc1, Lsm12, Prrx1, Pde6b, H2-T22,
Zfp69, Pcolce, Rasd2, Lonrf2, Clp1, Cnpy4, Prdx3, Slc27a2, Olfr197, Fam177a2, Dpp8, Trim36, Tbc1d30, Rrs1, Nme1, Adgrf5, Vpreb1a, Gjb5, Cyp11a1, Abcc10, Cd81, 2610042L04Rik, Cfap53, Gm11545, Rnase6,
C87414, Enpp3, Scd1, Cdc37l1, Eipr1, Ust, Lzts1, Myh10, Phf11d, Nat8f1, Nlrc4, Dok2, Wap, Gm5797, Nherf2, Ptpn13, Cd63, Klhdc1, Kin, Inha, Impact, D630023F18Rik, 2010109A12Rik, H2ac18, Scd2,
Dynlt1a, 2210016L21Rik, Ahcy, Upf2, Rpl7l1, Syngr3, Mkrn2os, Sgms2, Mir22, Tceal8, Extl1, Tktl2, Stc2, Or5b124, Mmp23, Clcn7, Slc46a1, Cysltr1, Haus8, Ppp1r2, Entpd1, Isl2, Crhr1, Alyref2, Rnls,
S100a10, Tram2, Defb19, Malat1, Efcab7, Hif3a, Kcnh1, H1f3, Zfp11, Fam151b, Gapdhs, Mir31, Or7g29, Rad51d, Gemin8, Gsto1, Slc14a1, Gm2889, Abcb11, Iah1, Cfap20, Fance, Kmt5c, Cbl, Mov10,
Ca8, Slc35a3, Tasl
